# BRD-K03015524

Organism: Homo sapiens
Source: Harmonizome dataset LINCS L1000 CMAP Chemical Perturbation Consensus Signatures
Set type: small molecule perturbation
Association: gene-small molecule associations by differential expression of gene following small molecule perturbation
Measurement: gene expression by L1000 assay

Increased expression (219):
H1-0, SLC25A37, MYO5C, ZNF692, LILRA3, BMP8A, PRKAR2A, BBIP1, EPM2A, ERG, CSDC2, PAWR, RAB11FIP3, GGA1, PLN, NUBPL, MICAL2, CRYGD, ERGIC3, TNPO2, NEUROD6, PRELID3A, BCL2L11, CPLX2, NT5C2,
AKT3, SLC8A2, SLC9D1, CHRNB1, TUBD1, COX5A, PCBP3, MIR600HG, PRKRIP1, SNHG20, WNT8B, IL1B, RPP14, ZBTB25, RASGRP2, HMBS, MAPKAPK3, UBE2G2, RSL1D1, LIAS, RPL27A, LHPP, NR1D2, GRM1, ING3,
DHDDS, AP5S1, RAB31, RFC2, DVL1, GMEB1, STK24, MYT1L, ITPKA, SLC39A4, SCAI, RHOB, ACP1, PTGDR2, SNRPD2, SIRPB1, ASMT, CAMKMT, FOXE3, MIR124-1HG, SRRM1, CSF2, PGM5, PUS7, METTL22,
BASP1, RAD52, TREM1, UCP3, HES1, COMMD4, SLC12A3, PPCDC, TUBGCP3, REPS1, FKBP2, IVD, PACS2, CDH22, KCNMB1, SYNJ2, MYH9, GTPBP8, GABRD, CFL1, ALKBH1, KIFC3, SLC37A1, NFE2L2, PIGB,
LSR, POLR2J2, ESD, BRD7P3, CEBPD, SEC61G, TMEM151B, SLC8B1, ZNF696, CCDC85C, LILRA2, ADGRE3, RPAP2, POM121, GNA11, TMEM184B, PRMT1, CLDN15, LARGE1, PMS2P3, XYLB, QTRT1, SLC66A2, PRDX2, DOLPP1,
COCH, SYDE1, SMURF2, SCAPER, R3HDM2, GABRA1, SREK1IP1, C12orf43, TAF6, SGCA, EIF2D, MTERF1, METTL2B, FDX1, GRM3, INTS3, P2RX2, PARP6, CACTIN, DGCR5, BTBD1, ELOB, KRT10, ACVR2B, BOK,
RAB23, TLE5, POLR2J, INTS11, KCNJ8, EIF4EBP1, RRP12, SLC52A2, RAG1, IREB2, KHDRBS2, RPH3A, CENPBD2P, OAT, ATP5F1E, UQCRH, CCDC51, VIL1, THOP1, PILRA, KCMF1, CNOT7, CHST7, DGKI, ENTPD2,
ECSIT, GABRG2, MOK, RNF123, CCDC85B, DNTT, CTRB2, CAPN11, ALDH1B1, INPP5A, MDH2, ZNF430, MUTYH, RPL21, RXYLT1, KLC2, ZNF202, TERT, SLA, EGFL7, CRADD, PLAAT2, NECAB2, BFAR, TAGLN,
ELOVL2, SNX24, CRCP, CEP135, TRMT61A, KLF1, CERK, ATP5MG, FAM216A, TGFB1I1, CCND1, CDC42EP1, TSPAN4, ZNF189, ANXA5, TZMP1, KIF14, MTHFS, ZWILCH

Decreased expression (231):
ATP6V0E1, PCOLCE, NUP88, MAGED2, ARFIP1, H2BC5, AVL9, CRABP2, CTSL, CFB, MMP26, DNTTIP2, COL21A1, SMPDL3B, ZNF451, HTATSF1, CBX1, SLC35A1, SEMA5A, CD226, CFI, SNX13, ZNF217, IL1R1, ACAP2,
SEMA4D, TSN, PCMT1, FN3KRP, LAMP2, EIF4A2, RANBP2, TEC, ACKR4, SRPX, PTHLH, HSPB8, PRKAR1A, DHX8, PGRMC1, HSDL2, VPS41, HLA-C, CPNE3, ALDH9A1, PSMB8, DNALI1, ELMO2, ALDH3B2, TMBIM6,
SUOX, NBR1, IL13RA2, SYT13, TRIM68, VEGFD, CD248, GAGE1, H2BC9, RAB11A, CDK2, CST6, F8, UBQLN2, UBE2A, OR1G1, CIT, ZNF480, HDAC1, HFE, DUSP14, ADAMTS9, ISYNA1, PIAS3, HCN4,
ROBO1, PKNOX2, PPP2R5A, MPL, TRPC6, PDCD6, C1QL1, CALCOCO2, LIMS3, GBA1LP, C1GALT1C1, VPS45, FBXL5, HOXB6, WDR46, SOX17, PYHIN1, CA1, GNL2, PARL, ZNF701, OLFML1, GOLM1, MAP4K1, GCC2,
CDC23, CD63, PRKY, MDK, NPR2, NT5E, MBTPS2, CHIA, F2RL2, GUCY1B2, COL1A2, ABCA12, TNR, NLGN4Y, CXCL14, CUL4B, TPP1, EPHB3, SFSWAP, AZGP1, DIAPH1, KIRREL1, IL1RAP, ECH1, NSF,
C5orf15, CTR9, SPO11, HSD17B14, PRR14L, ECI2, PRKAB1, REST, GBP2, OTUB2, ESYT1, TRIM38, PTPN6, DPY19L1, GALNT10, YTHDF2, RUFY1, GHR, ELAC2, NAGK, SETX, HARS2, MARCHF1, DCLRE1A, TRPC4AP,
HLA-DRB6, TAP1, IGFBP2, LMAN2, COX7A1, ACVR1, ITGB8, IGFBP6, PRAME, PAM, WLS, CABIN1, CYP1B1, HNRNPH3, ASB4, DCTN5, ADCY7, TMEM120B, ZKSCAN8, H1-5, COL3A1, PLAG1, SVEP1, FGD1, TRIM22,
APP, PANX1, MED23, DDX60, ICMT, ATP2C1, SIGLEC6, DOK2, BLCAP, TERF2IP, ATP6AP2, RCAN2, PRODH, TRIM26, LIFR, DCPH1, FGF18, EIF4G1, H2BC14, PLA1A, CFH, OPN1SW, SACM1L, HTR3A, AGTR1,
DDR2, WWC3, TMEM109, SNED1, CSNK2B, MXRA5, KIFAP3, EDC4, HCP5, PLOD3, CTSC, MTRR, TRAPPC13, NUP42, HLA-DOB, RPA2, ACOX1, ECM1, NPVF, XPO1, H2AC6, NFE2L3, STK17A, DAB2, FAT1,
ENDOU, RSAD1, CACNA2D2, HOXB5, CH25H, ARSJ
